Organism: Mus musculus
Source: Enrichr library SysMyo Muscle Gene Sets
Set type: genes differentially expressed in disease samples or models against controls
Resource: http://sys-myo.rhcloud.com/

Up-regulated or higher (26):
Hook1 Amy1 Lgals3 Cryab Pkp2 Zranb3 Maob Ighg2c Hspa1l Rgcc Mustn1 Dkk3 Irx3 Kcnab1 Stk26 Tmem37 Nudt18 Plpp4 Bltp3b Rai14 Cdk18 Plekhb1 Aldh1a1 S100a8 Atp13a5
Rnf144b

Set: MGS1451 Murine quad calpain3 KO C3KO age11to12mo v age2to3mo GSE33931
Study: GSE33931
